Silenced gene: SNRNP25
Species: Homo sapiens
Database: CM4AI KOLF21J CRISPRi Gene Perturbation Atlas, Harmonizome

Up-regulated genes (306):
PRSS22, OPRL1, PAPOLB, CLDN23, RUNDC3B, RPL12, ITGA10, UQCC2, IL17D, DGKG, CACNG2, PROK2, MALSU1, MIXL1, HBA2, GJA9, NPIPA9, UNG, OR1C1, BIK, ALX4, FIGLA, FARS2, MST1, NPBWR1,
RPS12, FAM216B, ZBTB20, THSD1, PALM2AKAP2, FAM110D, HSD17B1, SYTL5, SPMIP7, MYO16, TMCO1, CD80, MGAT4D, SHC2, RPS5, NDUFS3, TTC9B, TTC16, S100A9, OPTC, RBM11, CCDC13, SLC30A10, CIROZ, TMEM212,
SERPINA5, LMNTD2, AP2A1, LPAR5, BET1, AP4M1, ITGAD, CRTAC1, ORM2, C11orf96, TRIM55, ANKRD28, MARCHF11, SLC2A2, FYB1, RBBP8NL, PEX5, TEX101, MYL6B, TRPV2, RAB1A, TTLL2, PLA2G15, CLCN7, RPS8,
LRIT3, DDX28, IL16, LDHAL6A, TFPI, CIMIP4, SLC17A1, SEPTIN1, PSMD7, LMX1B, ACVRL1, ADRA1B, EBF3, PCDHA6, MEIS2, ALOX5, SNX22, GSTK1, MUCL3, CLDN34, B3GNT3, OR2L2, OR2AT4, PTCH2, PCDHGA3,
FXYD3, GIPC3, IL1A, OPRM1, NPRL2, PRRT1, SDK1, ERAP1, PCDH1, TMSB15B, DCAF12L2, ZNF497, TM4SF19, ART4, SACK1A, PSAP, CIMIP2A, PPP1R27, ACSBG2, GABRD, PCDHA13, SFTPD, GPR146, PLEKHS1, ITGAL,
GPR83, ATG4C, UBQLNL, SLC2A7, PRR13, CENPT, GRB2, OR6J1, SYT15, TERF1, TPPP, MFAP1, DUSP13B, MUC16, KCND3, RPL3L, CFAP53, CCDC158, NDUFA6, MESP2, CEACAM19, IDO2, GSK3A, KLHL6, FGF7,
PLGLB1, CSTF2, KIF12, L1TD1, TUBA3D, RAB7B, LIN7B, CHIT1, SRL, ZFP42, GDF9, ALPK2, PKLR, TBPL2, ING5, DAW1, BIN2, UBE2J1, WDHD1, TEKTIP1, TFAP2E, SLC11A1, SPDYE6, WNT16, CARD9,
TMEM132D, MYL4, GNL1, C10orf71, HECTD4, FAM81A, TMEM215, ANG, RAD54L, VIT, NLRP10, FAM81B, CLPTM1, ZNF541, ZNF784, C6orf58, DYNC2I2, SSB, TWF2, ZNF534, RGS22, ZBTB12, NLRX1, SFN, DUOX2,
GHRHR, A2M, GBA3, GOLGA6L10, NOX1, EDEM3, SLC39A11, AQP5, CENPU, CYB5B, ASB11, ZNF17, CFAP74, ICMT, MYLK4, USP11, LRFN4, GIMAP1, METTL18, AKR7A3, TSPAN16, CACNA2D3, ECM1, KCNH4, CRYGB,
SLCO1B3, LMTK3, XIRP2, LY6G6D, GATA3, CEP15, FGF20, C1orf52, SLC5A9, IL4I1, LSMEM1, UBE2D2, PVALEF, LOC124903233, OSR2, ST6GALNAC2, GZMM, RPL27A, COX5B, UBAP1L, ZNF843, APOA1, ANKRD12, RTL5, PLA2G4E,
RAD51AP2, TUBA1B, PEAK3, SLC22A1, LCNL1, SCPEP1, ATP5MGL, ATP5ME, PAGE2, PPT1, PMP22, COL15A1, HSPB6, PSD4, DNASE1L2, CPLANE2, RPL8, TMED4, CMTM5, OR14A16, INCA1, CERS4, ZNF44, CEP162, PAQR4,
WDR45B, ADH1A, CTAGE9, RSPH14, CLTA, UTP6, WFDC8, SLA, NASP, TRPV5, PSORS1C2, PIWIL3, NR1H2, TEKT5, AMMECR1L, RIN1, APP, PCDHA1, PPEF2, ACOX2, CRIP2, C11orf16, GNS, MSANTD5, NLRP7,
NUTM2G, SMIM47, VTCN1, PCDHA7, HMGB3, NKAIN2
